LJP005 SKBR3 3H-pelitinib-0.12
Homo sapiens, Enrichr library LINCS L1000 Chem Pert

Set type: genes differentially expressed after treatment with a drug or compound
Resource: https://clue.io/

Up-regulated or higher (41):
- HOXC6 (homeobox C6)
- ANK3 (ankyrin 3)
- SPON2 (spondin 2)
- RBM47 (RNA binding motif protein 47)
- PSPH (phosphoserine phosphatase)
- ACSL1 (acyl-CoA synthetase long chain family member 1)
- GRB10 (growth factor receptor bound protein 10)
- PROM1 (prominin 1)
- CXCL14 (C-X-C motif chemokine ligand 14)
- PRKACB (protein kinase cAMP-activated catalytic subunit beta)
- PLAAT4 (phospholipase A and acyltransferase 4)
- SPINK2 (serine peptidase inhibitor Kazal type 2)
- CFB (complement factor B)
- PDZK1IP1 (PDZK1 interacting protein 1)
- GABRP (gamma-aminobutyric acid type A receptor subunit pi)
- CA12 (carbonic anhydrase 12)
- IFITM1 (interferon induced transmembrane protein 1)
- HOXC10 (homeobox C10)
- AQP9 (aquaporin 9)
- VCAN (versican)
- TSC22D3 (TSC22 domain family member 3)
- DDIT4 (DNA damage inducible transcript 4)
- ADD3 (adducin 3)
- NFIB (nuclear factor I B)
- IGFBP2 (insulin like growth factor binding protein 2)
- CALD1 (caldesmon 1)
- APOE (apolipoprotein E)
- TNNT1 (troponin T1, slow skeletal type)
- FGFR3 (fibroblast growth factor receptor 3)
- RPA2 (replication protein A2)
- RETREG1 (reticulophagy regulator 1)
- BICC1 (BicC family RNA binding protein 1)
- NPTX2 (neuronal pentraxin 2)
- DLK1 (delta like non-canonical Notch ligand 1)
- KRT19 (keratin 19)
- RASGRP1 (RAS guanyl releasing protein 1)
- TXNIP (thioredoxin interacting protein)
- NNMT (nicotinamide N-methyltransferase)
- CRYAB (crystallin alpha B)
- PLAAT3 (phospholipase A and acyltransferase 3)
- IFI30 (IFI30 lysosomal thiol reductase)

Down-regulated or lower (22):
SFN, SOX9, EDNRB, PCP4, CAV1, PHLDA1, PI3, TES, ANOS1, ME1, PFKP, REEP1, AKR1C2, CAV2, NR4A2, AREG, SEMA3C, TGM4, PHLDA2, SMTN, RRS1, DDX3Y
